Gene list: 24hr tacrine
Species: Rattus norvegicus
Database: Enrichr library TG GATES 2020
Set type: genes differentially expressed in rat or human cells and tissues after a compound
Resource: https://toxico.nibiohn.go.jp/english/

Genes (293):
Gbp7, Dapk1, Pkdcc, Slc16a12, Krt18, Sh3bp5, Tubb5, Lbp, Cyp17a1, Otud1, Vwa8, Lmnb1, Rarb, Ankrd54, Dut, Brpf3, Washc4, Slc4a4, Fabp5, Nedd9, Tk1, Vnn1, Gucy1b2, Antxr2, N4bp2l1,
P2ry2, Igbp1, Klf15, Tsc22d2, Eci1, Flcn, Slco1a6, Rab17, GM4961, Pmvk, Atp11c, Gorab, Lgals9, Cyp4a3, Cdc20, Cyp1a2, Lpin1, Mphosph8, Tmem47, Klf10, Cebpz, Veph1, Hycc2, Acot12, Ngdn,
Rfxap, Pla2g6, Por, Ccna2, Coa5, St6galnac4, Thrsp, LOC102555400, Foxo1, Mt2, Mapk14, Crat, Cyp2j3, Dnajb9, Hace1, Tkt, Smc4, Hsdl2, Slc38a2, Klkb1, Ptpn12, Tfrc, St8sia1, Scd, Cdca3,
Slc6a13, METTL7A1, Herpud1, Nr0b2, Fam13a, Zfp654, Klf9, Pard3, Sgk1, Gpr108, Esrrg, Zfp189, Rapgef4, Plekhf2, Ikzf5, Pnpla3, Prim1, Acer2, Acly, Tsc22d1, Ell2, Aurka, Pde4b, Enc1, Arl8b,
Fnip2, Dst, Elovl6, Prxl2c, Plgrkt, Hacl1, Ube2c, Ctr9, Dcaf6, Tom1l2, G0s2, Mfsd2a, Fabp7, Nr1d2, Mcm6, Gabarapl1, Nusap1, Klf13, Cebpb, Ddx39b, Tasor, Zfp354a, Proser2, Nedd4l, Phldb2,
Ppara, Clec14a, Pald1, Ppp2r5e, Cbfb, Cd63, Stard4, Nap1l1, Scn10a, Pla2g12a, Gde1, Alas1, Crebrf, Tcirg1, Polg2, Hspb1, Il1rap, Plk2, Rbl1, Tcf19, Hectd1, Spc25, C5l1, Pawr, Pcp4l1,
Adgrf5, Lpp, Rbm39, Cobll1, Nr1i3, Smad7, B4galnt1, Spring1, Ech1, Rapgef5, Cyp4f4, Insig1, Gck, Arhgef26, Fmo3, Rcan1, Xk, Glyatl2, Mtmr7, Pttg1, Usp2, Rab30, Rtl6, Pspc1, Pggt1b,
Eif4ebp3, Hes1, Gpr146, Cmss1, Trim5, Nprl2, Riox1, Il6r, Ccdc6, C5h1orf50, Tnfrsf11b, Poteml2, Fkbp5, Slc30a1, Ahctf1, Slc22a5, Mdfic, Glrx, Hsph1, Tusc3, Csad, Gpbp1, Degs1, Stambpl1, Acadsb,
Hs2st1, Tnfaip3, Tle1, Sall1, Pim3, Ablim3, Rnf125, Snrnp48, Cbx2, Slc34a2, Ca3, Dhx58, Decr1, Crebbp, Hmgcr, Zfyve1, H6pd, Rnd3, Srsf5, Tkfc, Cstpp1, Ethe1, Nup98, Map7d1, Mki67,
Baiap2l1, Zfp830, Prc1, Med13, Tnfrsf9, Rbmxl1, Adprm, Sh2d4a, Mal2, Arhgap11a, Ddhd1, Pclaf, Scn1b, Fasn, Csrp1, Nrbp2, Fnip1, Nr3c1, Utp3, Adh4, Ccdc66, Tsku, Il6st, Traf6, Nme1,
Elovl2, Sv2b, Nrep, Anxa7, Klf12, Arih1, Hyls1, Stk4, Pklr, Wipi1, Lurap1l, Tbc1d14, Anp32a, Hmmr, Cks2, Ccnb1, Adgrl2, Ddc, Lcmt1, Nudt4, Xiap, Hmgn2, Fgl1, Cxcl9, Angptl6,
Cebpg, Tmem39a, Ero1b, Elf1, Edem1, Fxr1, Hnrnpa1, Dnajb1, Fan1, St3gal1, Ddx50, Cdadc1, Mcl1, Racgap1, Cdc42ep4, Acsm2, Slc15a4, Tmem38b
